Gene list: CPC002 HA1E 24H-riluzole hydrochloride-10.0
Species: Homo sapiens
Database: Enrichr library LINCS L1000 Chem Pert
Set type: genes differentially expressed after treatment with a drug or compound
Resource: https://clue.io/

Up-regulated or higher (127):
ZBTB24, SPR, ITPR1, NPRL3, DNMT1, SYNRG, TGFBR2, NPAS2, REEP4, PPP1CA, NR3C1, FXYD7, CMAS, MOCS2, DYNC1LI2, AOX1, BRD3OS, CXCR5, RAB2A, LOC100508797, MAPRE3, IL16, KCNF1, KCND3, EHD2,
MACO1, SPICE1, ITGA2B, YIPF1, GPR161, MARS1, PUS7L, CTNNAL1, KIAA0894, IQCH, ALG12, CPD, MPZL1, IGHM, GAR1, P2RY13, PATJ, CDC42EP1, PPP2R5E, TCP11L1, LMX1B, DTNB, TAF6, ITIH4, H2BC8,
ARHGEF12, IFT81, DYRK3, CYP2E1, PPIA, SEC63, ATP6V0E1, HUS1, PTMA, ANK1, KCNS1, PRPF4, UBR7, KCNA2, ABCC8, PSG3, PHKA1, IGHMBP2, SIGLEC8, RREB1, ADAMTS8, ID4, NRG1, PRNP, DICER1,
CWH43, HAVCR1, ATXN2L, IQCK, ZFAND5, SOS2, PRPF18, KATNA1, MATCAP2, IL27RA, TAPBPL, LHX1, ITSN1, PCNA, ACTL7A, CAD, RTN3, NTRK2, KIF22, WSB1, ETF1, PRR14, TRAPPC6A, MAPKBP1, CCNB2,
MFNG, MPP3, LDLRAP1, MTMR1, NPTN, RPA1, NPHS1, NPEPL1, PPFIBP2, HUNK, MARCKS, TJAP1, KRT4, GMNN, KLHL26, USP15, SNX11, NR4A2, MOG, CCND2, PPID, IPO7, IDUA, GAPDH, TIMP3,
INO80B, UGDH

Down-regulated or lower (38):
ADAP2, ADCY2, ANGPT2, ARFRP1, ARPP19, ARTN, ATG12, ATG3, ATP4A, BABAM2, BHMT, CD6, CDH4, CDK19, CHI3L1, CLDN7, COL19A1, COPZ2, CPS1-IT1, CSTF1, DEPDC5, DHRS12, DR1, EHD1, EHMT1,
EPHA7, ESRRA, FAM163A, FN1, GAP43, GOLGA1, HES1, NTRK2, NXT1, PGRMC1, PIK3R3, PPP1R17, STK10
